Organism: Homo sapiens
Source: Harmonizome dataset Tahoe Therapeutics Tahoe 100M Perturbation Atlas
Set type: drug perturbation
Association: gene-drug perturbation associations by differential expression of gene following drug perturbation
Measurement: gene expression by RNA-seq

Increased expression (100):
- HSP90AA1 (heat shock protein 90 alpha family class A member 1)
- JMJD1C (jumonji domain containing 1C)
- HSPD1 (heat shock protein family D (Hsp60) member 1)
- COL5A2 (collagen type V alpha 2 chain)
- ZFAND3 (zinc finger AN1-type containing 3)
- PTK2 (protein tyrosine kinase 2)
- ASH1L (ASH1 like histone lysine methyltransferase)
- WAC (WW domain containing adaptor with coiled-coil)
- HSP90AB1 (heat shock protein 90 alpha family class B member 1)
- RBM25 (RNA binding motif protein 25)
- MED13 (mediator complex subunit 13)
- SLIT2 (slit guidance ligand 2)
- CAMTA1 (calmodulin binding transcription activator 1)
- KDM6A (lysine demethylase 6A)
- QKI (QKI, KH domain containing RNA binding)
- SOX5 (SRY-box transcription factor 5)
- PABPC1 (poly(A) binding protein cytoplasmic 1)
- LUC7L3 (LUC7 like 3 pre-mRNA splicing factor)
- RPS6 (ribosomal protein S6)
- CENPF (centromere protein F)
- FXR1 (FMR1 autosomal homolog 1)
- NFAT5 (nuclear factor of activated T cells 5)
- SFPQ (splicing factor proline and glutamine rich)
- PRRC2C (proline rich coiled-coil 2C)
- EIF2AK2 (eukaryotic translation initiation factor 2 alpha kinase 2)
- HSPH1 (heat shock protein family H (Hsp110) member 1)
- SRSF4 (serine and arginine rich splicing factor 4)
- PNPT1 (polyribonucleotide nucleotidyltransferase 1)
- TEAD1 (TEA domain transcription factor 1)
- NAA15 (N-alpha-acetyltransferase 15, NatA auxiliary subunit)
- KTN1 (kinectin 1)
- MED13L (mediator complex subunit 13L)
- ITSN1 (intersectin 1)
- SET (SET nuclear proto-oncogene)
- MKLN1 (muskelin 1)
- HNRNPA2B1 (heterogeneous nuclear ribonucleoprotein A2/B1)
- SRSF11 (serine and arginine rich splicing factor 11)
- RPS21 (ribosomal protein S21)
- DYRK1A (dual specificity tyrosine phosphorylation regulated kinase 1A)
- CTNNA3 (catenin alpha 3)
- DSCAM (DS cell adhesion molecule)
- PUM2 (pumilio RNA binding family member 2)
- EIF5B (eukaryotic translation initiation factor 5B)
- RPL37A (ribosomal protein L37a)
- PNISR (PNN interacting serine and arginine rich protein)
- APBB2 (amyloid beta precursor protein binding family B member 2)
- HNRNPC (heterogeneous nuclear ribonucleoprotein C)
- PCM1 (pericentriolar material 1)
- SENP6 (SUMO specific peptidase 6)
- RPL9 (ribosomal protein L9)
- SRPK2 (SRSF protein kinase 2)
- RBM33 (RNA binding motif protein 33)
- LATS2 (large tumor suppressor kinase 2)
- HNRNPR (heterogeneous nuclear ribonucleoprotein R)
- ARIH1 (ariadne RBR E3 ubiquitin protein ligase 1)
- CNOT1 (CCR4-NOT transcription complex subunit 1)
- LRPPRC (leucine rich pentatricopeptide repeat containing)
- PHIP (PHIP subunit of CUL4-Ring ligase complex)
- IPO7 (importin 7)
- USP9X (ubiquitin specific peptidase 9 X-linked)
- ZNF638 (zinc finger protein 638)
- SMARCC1 (SWI/SNF related BAF chromatin remodeling complex subunit C1)
- PNN (pinin, desmosome associated protein)
- DHX15 (DEAH-box helicase 15)
- ARHGAP32 (Rho GTPase activating protein 32)
- STRN3 (striatin 3)
- DIAPH1 (diaphanous related formin 1)
- PCBP2 (poly(rC) binding protein 2)
- TOP2A (DNA topoisomerase II alpha)
- RPS12 (ribosomal protein S12)
- SCAF8 (SR-related CTD associated factor 8)
- SRRM2 (serine/arginine repetitive matrix 2)
- BCLAF1 (BCL2 associated transcription factor 1)
- EIF3A (eukaryotic translation initiation factor 3 subunit A)
- USP34 (ubiquitin specific peptidase 34)
- USP47 (ubiquitin specific peptidase 47)
- PPP2R2A (protein phosphatase 2 regulatory subunit Balpha)
- SETD5 (SET domain containing 5)
- KMT2E (lysine methyltransferase 2E (inactive))
- PDS5B (PDS5 cohesin associated factor B)
- CHORDC1 (cysteine and histidine rich domain containing 1)
- BRD4 (bromodomain containing 4)
- RPL11 (ribosomal protein L11)
- ADAM9 (ADAM metallopeptidase domain 9)
- ARMH4 (armadillo like helical domain containing 4)
- CKAP5 (cytoskeleton associated protein 5)
- WDR43 (WD repeat domain 43)
- PHLPP1 (PH domain and leucine rich repeat protein phosphatase 1)
- SBNO1 (strawberry notch homolog 1)
- XRCC5 (X-ray repair cross complementing 5)
- DHX9 (DExH-box helicase 9)
- SREK1 (splicing regulatory glutamic acid and lysine rich protein 1)
- SMC5 (structural maintenance of chromosomes 5)
- MLLT10 (MLLT10 histone lysine methyltransferase DOT1L cofactor)
- RPLP2 (ribosomal protein lateral stalk subunit P2)
- ECPAS (Ecm29 proteasome adaptor and scaffold)
- PAPOLA (poly(A) polymerase alpha)
- RSRC2 (arginine and serine rich coiled-coil 2)
- NPM1 (nucleophosmin 1)
- MARCHF7 (membrane associated ring-CH-type finger 7)

Decreased expression (100):
- GAPDH (glyceraldehyde-3-phosphate dehydrogenase)
- ERO1A (endoplasmic reticulum oxidoreductase 1 alpha)
- SMYD3 (SET and MYND domain containing 3)
- RBPJ (recombination signal binding protein for immunoglobulin kappa J region)
- GBE1 (1,4-alpha-glucan branching enzyme 1)
- SCD (stearoyl-CoA desaturase)
- LDHA (lactate dehydrogenase A)
- NEBL (nebulette)
- P4HA1 (prolyl 4-hydroxylase subunit alpha 1)
- KDM3A (lysine demethylase 3A)
- PFKFB4 (6-phosphofructo-2-kinase/fructose-2,6-biphosphatase 4)
- PTTG1IP (PTTG1 interacting protein)
- CADM2 (cell adhesion molecule 2)
- IMMP2L (inner mitochondrial membrane peptidase subunit 2)
- NPAS3 (neuronal PAS domain protein 3)
- PGK1 (phosphoglycerate kinase 1)
- LOC112694756 (uncharaterized LOC112694756)
- TENM3 (teneurin transmembrane protein 3)
- MAML3 (mastermind like transcriptional coactivator 3)
- WSB1 (WD repeat and SOCS box containing 1)
- TANC2 (tetratricopeptide repeat, ankyrin repeat and coiled-coil containing 2)
- SBF2 (SET binding factor 2)
- NGLY1 (N-glycanase 1)
- ARFGEF3 (ARFGEF family member 3)
- WDR45B (WD repeat domain 45B)
- AUTS2 (activator of transcription and developmental regulator AUTS2)
- SEMA3D (semaphorin 3D)
- AGTPBP1 (ATP/GTP binding carboxypeptidase 1)
- H1-0 (H1.0 linker histone)
- UBR5 (ubiquitin protein ligase E3 component n-recognin 5)
- PFKFB3 (6-phosphofructo-2-kinase/fructose-2,6-biphosphatase 3)
- VDAC1 (voltage dependent anion channel 1)
- MCTP1 (multiple C2 and transmembrane domain containing 1)
- EGR1 (early growth response 1)
- ZNF217 (zinc finger protein 217)
- RRBP1 (ribosome binding protein 1)
- ZNF33A (zinc finger protein 33A)
- PDGFA (platelet derived growth factor subunit A)
- RAD51B (RAD51 paralog B)
- TBC1D32 (TBC1 domain family member 32)
- DST (dystonin)
- GNPDA1 (glucosamine-6-phosphate deaminase 1)
- ERBB4 (erb-b2 receptor tyrosine kinase 4)
- BLTP2 (bridge-like lipid transfer protein family member 2)
- TPD52 (tumor protein D52)
- SUN1 (Sad1 and UNC84 domain containing 1)
- EGLN1 (egl-9 family hypoxia inducible factor 1)
- CABIN1 (calcineurin binding protein 1)
- HSPA5 (heat shock protein family A (Hsp70) member 5)
- DPYSL2 (dihydropyrimidinase like 2)
- INSIG2 (insulin induced gene 2)
- RPL4 (ribosomal protein L4)
- MAPT (microtubule associated protein tau)
- BNIP3L (BCL2 interacting protein 3 like)
- HELZ (helicase with zinc finger)
- RALGAPA2 (Ral GTPase activating protein catalytic subunit alpha 2)
- S100A10 (S100 calcium binding protein A10)
- PCDH11X (protocadherin 11 X-linked)
- CCDC47 (coiled-coil domain containing 47)
- JARID2 (jumonji and AT-rich interaction domain containing 2)
- HMGB2 (high mobility group box 2)
- POFUT4 (protein O-fucosyltransferase 4)
- NEDD4L (NEDD4 like E3 ubiquitin protein ligase)
- P4HA2 (prolyl 4-hydroxylase subunit alpha 2)
- CAVIN1 (caveolae associated protein 1)
- NALF1 (NALCN channel auxiliary factor 1)
- GYS1 (glycogen synthase 1)
- HIP1 (huntingtin interacting protein 1)
- TUBB (tubulin beta class I)
- TMEM14B (transmembrane protein 14B)
- TMEM123 (transmembrane protein 123)
- BCKDHB (branched chain keto acid dehydrogenase E1 subunit beta)
- ASCC3 (activating signal cointegrator 1 complex subunit 3)
- FAM162A (family with sequence similarity 162 member A)
- SDK1 (sidekick cell adhesion molecule 1)
- ZSWIM5 (zinc finger SWIM-type containing 5)
- ZNF770 (zinc finger protein 770)
- SNX14 (sorting nexin 14)
- CANX (calnexin)
- ANKS1B (ankyrin repeat and sterile alpha motif domain containing 1B)
- ASPH (aspartate beta-hydroxylase)
- RNF150 (ring finger protein 150)
- RIGI (RNA sensor RIG-I)
- MXI1 (MAX interactor 1, dimerization protein)
- ATRN (attractin)
- FBXL7 (F-box and leucine rich repeat protein 7)
- AGAP1 (ArfGAP with GTPase domain, ankyrin repeat and PH domain 1)
- LPIN2 (lipin 2)
- TPTEP2-CSNK1E (TPTEP2-CSNK1E readthrough)
- CRYBG3 (crystallin beta-gamma domain containing 3)
- DNAJC1 (DnaJ heat shock protein family (Hsp40) member C1)
- CHSY1 (chondroitin sulfate synthase 1)
- DHX32 (DEAH-box helicase 32 (putative))
- PRELID2 (PRELI domain containing 2)
- KDM4C (lysine demethylase 4C)
- GNAQ (G protein subunit alpha q)
- FOXO3 (forkhead box O3)
- PDK3 (pyruvate dehydrogenase kinase 3)
- RORA (RAR related orphan receptor A)
- HSP90B1 (heat shock protein 90 beta family member 1)

Gene set: Ouabain (Octahydrate)_C-33 A
Ouabain (Octahydrate) perturbation in C-33 A cell line (Tahoe Therapeutics)
